# LJP006 BT20 3H-CGP-60474-3.33

Organism: Homo sapiens
Source: Enrichr library LINCS L1000 Chem Pert
Set type: genes differentially expressed after treatment with a drug or compound
Resource: https://clue.io/

Up-regulated or higher (23):
- ITM2A (integral membrane protein 2A)
- SNAP25 (synaptosome associated protein 25)
- MLPH (melanophilin)
- STEAP1 (STEAP family member 1)
- VIM (vimentin)
- IGFBP2 (insulin like growth factor binding protein 2)
- ALDH3A2 (aldehyde dehydrogenase 3 family member A2)
- SEMA3C (semaphorin 3C)
- KCNMA1 (potassium calcium-activated channel subfamily M alpha 1)
- AP3S1 (adaptor related protein complex 3 subunit sigma 1)
- TPM2 (tropomyosin 2)
- MAN1A1 (mannosidase alpha class 1A member 1)
- FLRT2 (fibronectin leucine rich transmembrane protein 2)
- ACP3 (acid phosphatase 3)
- LAPTM4B (lysosomal protein transmembrane 4 beta)
- EIF5A (eukaryotic translation initiation factor 5A)
- LMO4 (LIM domain only 4)
- LBH (LBH regulator of Wnt signaling pathway)
- SFRP4 (secreted frizzled related protein 4)
- ALCAM (activated leukocyte cell adhesion molecule)
- ZNF532 (zinc finger protein 532)
- NLRP2 (NLR family pyrin domain containing 2)
- GPM6A (glycoprotein M6A)

Down-regulated or lower (56):
ADM, APOLD1, AREG, ATF3, AURKA, BAMBI, BTG2, CCN1, CCN2, CCNE2, CD55, CDC25A, CDCA4, CEBPD, CXCL13, CXCL8, DDIT4, DLX2, EGR3, FZD7, GADD45B, GEM, GNAS, HES1, ID1,
ID3, IER3, IER5, IGHM, IGKV1-5, IGL, JUNB, KANK1, KLF10, LYZ, MAFF, NFE2L2, NFIL3, PLK2, PPFIBP2, RGS1, S100P, SCAF8, SLC20A1, SMAD7, SOX9, SUV39H1, TCF7L2, TFB2M, TFF1,
TOX3, TSC22D2, TXNIP, WEE1, ZBTB18, ZFP36L2
